CPC018 ASC 24H-geldanamycin-10.0
Homo sapiens, Enrichr library LINCS L1000 Chem Pert

Set type: genes differentially expressed after treatment with a drug or compound
Resource: https://clue.io/

Up-regulated or higher (29):
- PTPRC (protein tyrosine phosphatase receptor type C)
- RETSAT (retinol saturase)
- CENPC (centromere protein C)
- DICER1 (dicer 1, ribonuclease III)
- LMO4 (LIM domain only 4)
- ADAP1 (ArfGAP with dual PH domains 1)
- CEP104 (centrosomal protein 104)
- PKLR (pyruvate kinase L/R)
- ATF1 (activating transcription factor 1)
- FBLN2 (fibulin 2)
- ELF5 (E74 like ETS transcription factor 5)
- MELK (maternal embryonic leucine zipper kinase)
- HSPH1 (heat shock protein family H (Hsp110) member 1)
- CRY2 (cryptochrome circadian regulator 2)
- LHX1 (LIM homeobox 1)
- ANKRA2 (ankyrin repeat family A member 2)
- ADCK2 (aarF domain containing kinase 2)
- EML3 (EMAP like 3)
- PPP2R5B (protein phosphatase 2 regulatory subunit B'beta)
- HFE (homeostatic iron regulator)
- ITM2B (integral membrane protein 2B)
- NRG1 (neuregulin 1)
- UCP3 (uncoupling protein 3)
- NREP (neuronal regeneration related protein)
- FOXM1 (forkhead box M1)
- GRIN1 (glutamate ionotropic receptor NMDA type subunit 1)
- HNRNPH3 (heterogeneous nuclear ribonucleoprotein H3)
- LRTM1 (leucine rich repeat transmembrane protein 1)
- OLFML2B (olfactomedin like 2B)

Down-regulated or lower (51):
ABCA5, ABCA6, ADAMTS8, ALDH3A1, ANK2, APEH, ARAP2, ARID1A, ARMH3, ASAP3, ASMT, ATF4, ATP2B1, ATP6V1E1, ATXN7L1, AURKA, B3GALT4, B4GALT3, B9D2, BCAP29, BEND5, BHLHE40, BMP7, CACNB1, CASP6,
CLN3, DDR1, DENND3, DPYSL4, EIF2B3, ERAP1, FBXL12, FOXG1, GCAT, GP2, GRM5, HDC, HOXA6, HPCAL4, INPP1, IPO9, MFSD1, NHLRC2, NTRK2, RAI14, SH3BP5, SLC5A6, UFM1, URI1, WASHC3,
XPNPEP2
